CPC013 VCAP 6H-BRD-A32214171-10.0
Homo sapiens, Enrichr library LINCS L1000 Chem Pert

Set type: genes differentially expressed after treatment with a drug or compound
Resource: https://clue.io/

Up-regulated or higher (26):
- ACTB (actin beta)
- ALDOB (aldolase, fructose-bisphosphate B)
- AMT (aminomethyltransferase)
- AMZ2 (archaelysin family metallopeptidase 2)
- ART1 (ADP-ribosyltransferase 1)
- C5 (complement C5)
- CACFD1 (calcium channel flower domain containing 1)
- CDHR1 (cadherin related family member 1)
- CDK10 (cyclin dependent kinase 10)
- CEP57 (centrosomal protein 57)
- CEP97 (centrosomal protein 97)
- DERA (deoxyribose-phosphate aldolase)
- ECEL1 (endothelin converting enzyme like 1)
- EML3 (EMAP like 3)
- ERLIN1 (ER lipid raft associated 1)
- FN1 (fibronectin 1)
- GPAA1 (glycosylphosphatidylinositol anchor attachment 1)
- GRN (granulin precursor)
- HHLA1 (HHLA1 neighbor of OC90)
- KANSL1L (KAT8 regulatory NSL complex subunit 1 like)
- NCR1 (natural cytotoxicity triggering receptor 1)
- PTK2B (protein tyrosine kinase 2 beta)
- SYK (spleen associated tyrosine kinase)
- SYNGR3 (synaptogyrin 3)
- TFDP1 (transcription factor Dp-1)
- TMEM258 (transmembrane protein 258)

Down-regulated or lower (12):
- OR10J1 (olfactory receptor family 10 subfamily J member 1)
- NOX4 (NADPH oxidase 4)
- CLEC1B (C-type lectin domain family 1 member B)
- ABCC6 (ATP binding cassette subfamily C member 6)
- ZSCAN12 (zinc finger and SCAN domain containing 12)
- ZNF79 (zinc finger protein 79)
- ALDOA (aldolase, fructose-bisphosphate A)
- FAM153A (family with sequence similarity 153 member A)
- ZNHIT2 (zinc finger HIT-type containing 2)
- DLEC1 (DLEC1 cilia and flagella associated protein)
- HLTF (helicase like transcription factor)
- CPA2 (carboxypeptidase A2)
